Organism: Homo sapiens
Source: KEA3, L1000FWD kinase drug targets library
Content: genes that change under drugs that target the kinase (L1000)

Genes (463):
ABAT, ABCA8, ABCC5, ABCG1, ABCG2, ABHD3, ABLIM1, ACAA1, ACAA2, ACP3, ACSL3, ACTG2, ACTN1, ADAM10, ADGRE5, ADIPOQ, ADO, AGR2, AKR1B10, AKR1C3, ALDH1L1, ALDH4A1, AMIGO2, ANGPTL2, ANP32B,
ANXA1, ANXA9, APBB2, APPBP2, AQP3, ARAP2, ARL4C, ARMCX2, ASRGL1, ASS1, ATP1B1, ATP2A3, ATP6V0D1, ATP6V0E1, ATP8A1, AURKA, BAD, BAG3, BANK1, BASP1, BATF3, BCAS3, BCL2A1, BCL6, BDNF,
BEX1, BIK, BLNK, BMP7, BTG2, CAD, CALM1, CAVIN1, CAVIN2, CBX1, CCL18, CCNA2, CCNC, CCNG2, CD320, CD40, CD55, CD79A, CDC20, CDC25A, CDC50B, CDC6, CDH1, CDKN1C, CEACAM5,
CEACAM6, CELF2, CFD, CHAC1, CHN1, CHST15, CHST2, CITED1, CLTA, CLU, COCH, COL7A1, COL9A3, CORO1A, COXFA4L2, CP, CPS1, CRISP3, CRYAB, CSRP1, CSRP2, CSTA, CSTF2T, CTNND1, CTSC,
CTSH, CTSK, CXCL12, CXCL13, CXCL14, CXCL5, CXCL8, CYBRD1, CYP1A1, CYP21A2, CYP4B1, CYP4F3, CYTIP, DAPK1, DCAF6, DDX18, DDX3Y, DEFB1, DENND1B, DHRS11, DIO1, DLD, DMXL2, DNAJA1, DPYD,
DSCC1, DSP, DTL, ECM1, EDN1, EFEMP1, EGR2, EIF1AY, ELF3, ENO2, ENTPD3, EPB41L3, EPCAM, EPS8, ERBIN, EREG, ERLIN1, ETS2, EXO1, EXT1, EYA2, EZR, F11R, F13A1, FABP5,
FAM86B1, FBP1, FDPS, FDX1, FEZ1, FKBP5, FLRT3, FOXG1, FSD1, FUCA1, FUT4, FXYD3, GAB2, GAL, GCLC, GCNT3, GHR, GINS2, GNG11, GPD1L, GPR87, GPR88, GPX1, GRAMD2B, GRB7,
GREM1, GRHPR, GRN, GSE1, GSTA1, H2BC8, HEBP1, HECA, HLA-B, HMG20B, HMGCS1, HPGD, ICAM2, ID1, IDI1, IFI27, IFITM1, IGFBP6, IGKC, IGL, IL11RA, IL1A, IL1RN, IL6ST, IMPDH2,
IRAG2, IRF7, ITGAM, ITGB1BP1, ITM2A, ITPKB, JUNB, KCNJ15, KCNJ16, KCNMA1, KDM5D, KIAA0753, KLF4, KMO, KRT15, KRT16, KRT19, KRT5, KRT6B, KRT7, LDHB, LEF1, LEFTY1, LITAF, LMAN1,
LMNB2, LOX, LRP8, LRRN3, LSM7, LTB, LYPLA1, LYZ, MAGEA12, MAGEA3, MAGEA6, MAN1C1, MAPKAPK2, MCAM, MCM4, MCM5, MCM7, MEIS1, MEIS2, MGAT4A, MGST2, MID1IP1, MINDY1, MME, MMP7,
MOXD1, MRPS2, MSMO1, MSN, MSX2, MT1E, MT1G, MT1H, MT1HL1, MT1X, MTSS1, MVP, MX1, MX2, MYBL1, MYCL, MYH11, MYO6, NCAPG, NCAPH, NCOA3, NDC1, NECTIN3, NEDD9, NEFH,
NEK3, NES, NKX3-1, NNMT, NOC3L, NPL, NPRL2, NPY1R, NSD2, NT5E, NTRK2, NTS, NUP85, NUP98, NUPR1, OAS1, OLFM4, OLFML2A, ORAI3, ORC5, P4HB, PAK6, PBXIP1, PCDH9, PDE4C,
PDLIM5, PDZK1IP1, PEG10, PELI2, PENK, PI3, PIEZO2, PIK3CA, PKP1, PLAAT3, PLCB1, PLEKHA5, PLIN1, PLS3, PLXNB2, PMP22, POGLUT2, POLR3G, POU4F1, PPIF, PPP1R3C, PPP2R3C, PPP3CA, PRDX4, PRKAR2B,
PRSS23, PRTN3, PSAT1, PSCA, PSMB10, PSPH, PTGDS, PTP4A2, PTPRO, PUS7, PWP1, QPCT, QPRT, RAB25, RAB29, RAB31, RABEP2, RABGAP1L, RAMP1, RANBP9, RAPGEF5, RASGRP1, RBM47, RCAN1, RCN1,
REEP1, REV3L, RFC3, RGL2, RGS13, RGS5, RIOX2, RIPK4, RIT1, RNF43, ROCK1, RPS6KA2, RRS1, RTN3, RUFY3, S100A6, S100A7, S100A8, S100B, S100P, SAT1, SAV1, SC5D, SELENOP, SERINC1,
SERPINA5, SERPINB5, SERPINF1, SERPINI1, SGPP1, SH3YL1, SIDT1, SINHCAF, SKAP2, SLC12A2, SLC15A2, SLC16A1, SLC24A3, SLC25A1, SLC25A15, SLC2A6, SLC30A1, SLC35F2, SLC5A6, SLPI, SNAP23, SNN, SORL1, SOX4, SPARC,
SPINT1, SPINT2, SRI, STAP2, SUB1, SULT1A1, SULT1A2, SUPV3L1, SUV39H1, SYT1, TACC3, TACSTD2, TATDN2, TBPL1, TBX3, TCEAL9, TCF4, TCN1, TEK, TFAP2C, TFPI, TGFBI, THOC2, TMBIM6, TMEM185B,
TMPRSS2, TMPRSS4, TNFSF10, TOB1, TOR1A, TP53TG1, TP63, TPM2, TPSAB1, TRAF3IP2, TRIP13, TSPAN1, TSPAN13, TTC27, TUBB, TUBB3, TUFT1, TWF1, TYMP, UBE2C, UBE2S, UCHL1, UPK1B, VAMP8, VCAM1,
WARS1, YME1L1, YPEL5, YWHAH, ZBTB16, ZEB1, ZFP36L1, ZFP36L2, ZHX2, ZNF22, ZNF281, ZNF586, ZNF750

Set: PRKCA.PRKCB.PRKCD.PRKCE.PRKCG.PRKCI.PRKCQ.PRKCZ CPD001 MCF7 24H:BRD-K43744935-048-02-4:10
